# BD-04-NG34_0.1uM

Organism: Homo sapiens
Source: Harmonizome dataset NIBR DRUG-seq U2OS MoA Box Gene Expression Profiles
Set type: drug perturbation
Association: gene-drug perturbation associations by differential expression of gene following drug perturbation
Measurement: gene expression by RNA-seq

Dose=0.1uM, Azd-7762, DNA Repair Inhibitor;Checkpoint Kinase 1 (Chk1) Inhibitors;Checkpoint Kinase 2 (Chk2) Inhibitors targeting CHEK1, CHEK2 (Novartis, 11152667)

Increased expression (54):
VIM, RPS11, GNLY, TGM2, PHLDA2, PMEPA1, TIMP1, C11orf24, RPS5, VGF, MT2A, RHOG, CDPF1, INSL4, MICOS13, HACL2, EXOSC4, SAA2, KRT18, BCAR1, KISS1, NTRK1, RPL37A, PLXNB2, FOSB,
MRPS34, PTGS1, SERTAD1, TRIM47, HMGA1, ACTN4, RNASEH2A, IL18, MAP2K3, SLC3A2, CSRP1, IFITM3, WDR46, KRT81, PLK3, RPS9, ZNF593, VPS35L, RELB, KRT17, EIF5AL1, DENND10, PRAF2, CDC20, SCAND1,
PLAUR, GDF15, PPP1R9B, CS

Decreased expression (209):
WNT11, TPM1, LMCD1, GLS2, ANXA2, S100A10, TMSB4X, CLPTM1L, CXCL14, STMN1, CTSC, TYMS, PCK2, NDN, KRT75, PDLIM1, CAPN2, PCLAF, FXYD6-FXYD2, RRM2, DCTN3, PPIL1, BABAM2, GAS6, GNAS,
MRPL48, MXD3, GNAZ, BIRC5, RNF187, MMP24, CDC45, MTOR, TIMP3, C5orf46, C6orf15, ST20-MTHFS, HSPB1, CREB3L1, NREP, MYH9, HAPLN1, KCNMA1, LMBR1, PFDN1, FTL, KCTD14, LZTS3, PLEKHA8, SEMA3B,
TEAD2, XRCC6, TEDC2, SLC12A7, RRAS2, KRT14, PINK1, LSM5, ARL4C, HUWE1, MANBA, ACLY, DPYSL3, NMRK1, RASSF4, RPN2, CNOT11, CUTA, RPL21, DNAJC1, DDTL, CENPM, THOC7, SNX21, RAB3GAP1,
RBX1, ZW10, DNASE2, EGFL7, AK5, DTYMK, TUBA1A, MICAL3, MRFAP1, AMZ2, PEPD, GSN, CISD3, ASCC2, RNPEP, RBP1, RTCB, CLU, TCTA, FOXS1, PRADC1, CDK4, CYB5B, C12orf75, RITA1,
CYTH1, ARPC1A, MKRN2, TUBA1B, ATG3, CPA5, PKIG, POLA2, CDC25C, CGB8, ERP29, PRR5L, NPEPL1, STEAP3, HDAC1, TMSB15B, TXNL4A, RUNX1, YLPM1, WBP1, PITPNA, TARDBP, LSM4, ESPL1, AHNAK2,
MYBL2, CRABP2, TMPO, KDM1A, WNT5B, NSFL1C, YWHAH, ISCA1, SPARC, CISD2, EEF1A1, TMEM225B, CREB3L4, LAMC1, CEP89, TPGS2, AK1, ZBED3, TSPO, MDK, MRPL14, FKBP3, AKR1B1, GFM2, ZCCHC17,
AKR7A2, LOXL1, LMO1, CSE1L, ERG28, CCT3, MELK, CASP6, GALNT14, TK1, CNN3, RNF121, SPG21, USP3, DCBLD1, HRCT1, RBM17, GALNT17, RANBP9, CYB5A, FSTL1, DPYSL5, TMEM37, SUMO2, ANXA7,
IKBIP, ESYT1, CALB2, LYPD6, TCF7L1, DCTN2, COL1A1, GSTK1, SCMH1, HSPA12A, FOXP1, ANAPC2, GLRX5, IRGQ, CCDC9B, DHX57, MAGEA8, FCHO1, GINS1, B4GALT2, ZXDB, MGST3, LARP6, SRI, TMEM263,
DHRS2, IDH1, LRRN1, SRSF9, JMJD4, IL31RA, GP6, SOS1, NOMO1

Link: https://pubchem.ncbi.nlm.nih.gov/compound/11152667
